# Homoharringtonine_NCI-H23

Organism: Homo sapiens
Source: Harmonizome dataset Tahoe Therapeutics Tahoe 100M Perturbation Atlas
Set type: drug perturbation
Association: gene-drug perturbation associations by differential expression of gene following drug perturbation
Measurement: gene expression by RNA-seq

Homoharringtonine perturbation in NCI-H23 cell line (Tahoe Therapeutics)

Increased expression (100):
AKAP12, ERRFI1, TXNRD1, HIVEP2, GBE1, IMMP2L, TPM3, PTPRN2, TRIO, HNRNPU, DST, BIRC3, DNAJC5, KTN1, WWOX, CALD1, TEAD1, BRD2, MCL1, SMG1, ETS1, AHNAK, HERC4, MYH9, HNRNPA2B1,
KPNA4, AFF3, BIRC2, EIF5B, ATP1B3, ZNF462, COL12A1, PRKDC, UPF3B, TSR1, MDGA2, EIF2AK2, SAMD4A, FAT1, FOSL1, SQSTM1, PLOD2, RAPH1, NFAT5, SVIL, NEDD4L, MDM2, PPME1, PHACTR1, GLO1,
GLS2, DNAJA1, WNK1, PRELID2, MAPK1IP1L, GPC5, DTNA, MSH6, PKM, FGFR1, UBR5, PCLO, NOTCH2, MAGI2, MARCHF4, LRRC58, BPNT2, CORO1C, STYK1, LEKR1, GPATCH4, DFFA, HOMER1, SNAP25, FHIT,
ANO6, RAD51B, RANBP2, CHCHD3, SLC2A3, SREK1, CRYBG3, SRPK1, ANXA5, EIF4G2, GPR50, RIMOC1, HSPA4, CPNE1, CBX5, CEP250, RBMS3, KRT18, CDV3, MTIF2, PRKAR1A, TRAF1, AEBP2, MYO6, LRPPRC

Decreased expression (100):
GAPDH, HSPA5, HSP90B1, CLIP1, PABPC1, TMSB10, THSD4, RBM39, ITPR2, TPT1, GNAS, TANC2, SYNE1, CSDE1, ZBTB20, HMGA2, LOC102724023, PTMA, FBXO11, TFPI2, ASH1L, SCD, RPL12, BICD1, EEF2,
TAS2R14, MYL12B, GFPT1, PTPRF, POLR2A, LMAN1, GATAD2B, RPLP0, CAVIN1, NCOA7, RACK1, TMEM41B, LMNA, COPA, EHBP1, RPL37, GOLGA4, GNB1, MYL12A, PDIA4, KDM3A, RPLP1, ACTG1, ANKRD12, NCAPD2,
SMC4, GOLGB1, PHIP, RERE, VIM, GRAMD1B, KMT2C, NAP1L1, DENND5B, SBNO1, BCAS3, PRPF38B, TOP2A, SEMA4B, RPS8, UBC, TTC3, ATXN2, VMP1, ANKRD17, EGR1, NBEAL1, SLC38A2, RPS27, CNOT2,
ANKHD1, BPTF, WASF2, RTN4, UBB, RPL34, FTL, THOC2, RPS3, EPN2, RSRC2, SENP6, ARPC2, SRGAP1, RPL32, ZMYND8, SMURF2, RPS19, TLN1, GARS1, UBE2H, AP3B1, CCT4, CALR, ARID4B
